Organism: Homo sapiens
Source: Enrichr library LINCS L1000 Chem Pert
Set type: genes differentially expressed after treatment with a drug or compound
Resource: https://clue.io/

Up-regulated or higher (51):
CHD8, HAVCR1, GM2A, GJB3, NEU2, TM4SF1, TCP10L3, NET1, HAX1, KRT12, CD44, COPZ2, HTR5A, HNRNPA3, HUNK, CCDC59, KCNK15, PLXDC1, PPFIBP2, HBB, KDM3A, FGFR4, NCR1, ITGA2B, AKAP13,
CRBN, C11orf71, DICER1, SLC22A1, CD40, LILRB3, PPIA, ASAP2, EIF3A, KNL1, CD80, NPAS2, NPAS1, PRCP, CMAS, ATXN2L, RFPL2, FTSJ1, FN1, NR3C1, AURKA, UTP14A, TAF1A, CPNE6, BCAR3,
KIF15

Down-regulated or lower (57):
ACTL7A ADAMTS2 AHNAK ALX3 AP3S2 APEH APOC4 ARAP2 ARHGAP35 ARL6IP4 ARPC2 ASMT ATP6V1E1 ATXN7L1 BEX4 BRCA2 CD55 CDC5L CHD3 COMT CYP3A43 DNAJC4 DSP EHD1 EIF1AX
ELAVL1 ELK4 FERMT2 FOXG1 FRMD4B GATA1 GATA3 GLP1R GNA15 GYG2 HTR3A NPEPL1 PIN1 PIP4K2C PPIC PPID PPP1R17 PPP2R5D PRKAG2 PROM1 PTPN13 RETREG2 SKIC2 SLC27A3 SOX11
SOX4 SPATA6 TBC1D31 TLE6 UBE2J1 ZNF862 ZSCAN2

Gene list: CPC006 SNUC4 6H-importazole-60.0
